# RB1 (DataSet_03_219)

Organism: Homo sapiens
Source: KnockTF
Method: differential expression after knockdown or knockout of a transcription factor or cofactor; direction is not given

Most changed genes, in the source's order (500):
AGR3 IFI44L SAMD9 CMPK2 IFI44 IFI27 BST2 HMCN1 SCUBE2 IFIT3 FGF13 PSMB8 ABCA12 PSMB9 IFIT1 BAX ERRFI1 OAS2 DDX60 LAMP3 TFF3 CALCR PLCB4 SLC2A10 CRISP3
CCDC83 HERC5 UGDH FAT1 DSCR8 UBE2E2 AGR2 UBE2L6 IFIT2 MUCL1 FAS CEACAM6 TRANK1 COL3A1 ELAPOR1 CSTA PCDH8 KRT23 GALNT7 USP18 SHFL RLN2 S100P APOD KLK11
NMI SOX9 TRIM16 SH3BGRL ARNT2 CDCA7L MX2 ITM2A BMP5 PXDN CA2 IFITM1 SLC16A14 DLST CAV1 OAS1 UBE2M MACC1 SYBU SCIN SLITRK6 XAF1 EGR3 LOXL1 CEACAM5
GBP3 TIMP2 SERPINA1 LGALS3BP STT3A PARP12 RAP2C ARRDC4 RIGI ISG15 SP110 AP1S1 IFIT5 THOC6 COL4A6 MUC1 PCDHB14 PRICKLE2 SASH1 SOX2 PARP9 IGF1R CALB2 OPHN1 A4GALT
PCP4 NKX2-2 KLF4 MX1 CYP1B1 ULBP2 PKIA NPY5R DTX3L BAMBI ANKRD36B DDX60L ID2 HINT3 PDIK1L TAP1 SPRR1B PAPSS2 CTHRC1 CES1P1 VAV3 ST6GALNAC2 RAMP3 BATF2 ISLR2
CPE S100A16 SPATA18 LIF CALML5 SULF1 PLAT S100A14 H2BC17 FUT5 AMIGO2 COL4A5 IFT70B DZIP1L CYFIP2 C6orf141 ASCL1 ARMC5 HOMER1 VAT1L MALL MEIS2 BATF STAT1 TRIM22
CLIC3 HERC6 KRT6A CLSTN2 FHL1 TMEM87B MIR142 COL9A3 GPR137C MAP2 CARMIL3 GFRA1 DUOXA2 B3GALNT1 CHCHD6 CSGALNACT1 ADORA2B SLC39A7 SIGLEC15 JSRP1 RAMP1 PARP14 RTP4 EPRS1 SSC4D
OAS3 BLNK TRUB2 COL5A2 MAP3K14 HMGN5 ATRX CDH18 CHAC1 HS3ST3A1 SAXO6 SETBP1 NLRC5 HLA-A KCNJ8 TM4SF1 TFF1 TP53INP2 TPK1 NUPR1 MB TMEM160 TNFRSF21 REXO1 KCNC2
C14orf132 GCHFR CYP1A1 KIR2DL1 MAP4K3 S100A2 TMEM123 SDC1 MAP4K2 NAT1 SLC43A1 DPYD CTSH BAK1 PSENEN PLEKHN1 C16orf86 IL20 ZNF782 UPP1 IRF2 ACTL6A NPY1R ATP6V0A4 SIDT1
CAPN2 COBL WASHC4 SLURP1 NFKBIZ B4GALNT4 IL13 LXN IRF7 PKIB CRLF3 NRIP1 SGMS2 PGM5 OTUD6B NAGPA UPK3A FANK1 FZD6 IGFBP6 AREG GRB14 VANGL1 CCDC191 NUCB2
KIAA1614 ADA RND3 CCR10 HLA-C PRICKLE3 CORO7 APOE PPM1B LIAS FAM106A RGL1 PIP5K1A MBNL3 LYSMD3 HAPLN1 WDR18 CAPN8 CALM1 PRKAG3 SPSB4 MATCAP1 PFKM GNL3L FUZ
INTS6L PLSCR1 TNS2 PLSCR4 INHA RNF149 THOP1 TBX4 ARL15 LYAR SLPI EPDR1 SSC5D FAHD1 MYH10 CPNE7 CD36 ELF3 NCOA3 CTSC NMU ATP6V1A SDCBP ONECUT3 NELL2
PLIN2 SMAD1 FPGT FAR1 PLS1 RBM4 KIF24 HLA-B MICB SNRNP40 SCG2 RPS6KL1 PRPS2 B3GNT8 TOMM22 CYP2A13 SLC25A47 GLI1 EIF4EBP1 MOV10 H3C2 STC1 A1BG MOCS1 SEC24D
RET ZNFX1 KLK5 CDC7 LENG1 KRT32 BACE2 CELSR2 TCAP GLCE VEGFC MAL2 ZNF793 DPYSL2 REEP3 PITX3 RSAD2 PYDC1 TRIM21 NCAN STIP1 ASB9 KIR2DL3 PAK1IP1 MAST1
C17orf67 PHGR1 MRPL11 AXIN1 EPN1 TNNT1 S100A1 FEM1C WDR24 FRS3 C21orf91 ELOVL7 PCDHB16 SP100 SNRNP200 WDR46 FRMD5 CDK5 GTF2I SPINK4 CDKN1A P2RX5 MRPS18A ARMCX2 CLSTN1
UPK3B RABGGTB UBP1 BCAS3 PHF12 RNF39 KCNE4 PCDH7 HPDL DCPS RAB30 TRAPPC6A PLEKHF2 RB1 CCNJL SAMHD1 ELMOD3 MRPL54 NTHL1 H2BC4 SGPP2 C5AR1 HIF1A EDEM3 ZDHHC23
TAP2 ZBTB41 TOP1 CD2 LEPR ITGAV APOL3 SAT2 MRPL28 ZNF251 RDX SGCA SFXN1 DOK1 TFAP2C PTGES2 GNAZ MAT2A HSP90B1 FSIP1 GATA6 DSG2 INSR IMP3 ANXA1
SYCP2 NMB SLC41A2 UGT2B15 CCDC87 ZSCAN2 NBPF4 CCPG1 DMD EML2 SPEF1 MTG1 PADI3 DNAJC17 TIMM50 BMPR1B PSMC3 GAL PAFAH2 PITPNB POU4F3 CCR4 TYRP1 LCN2 MOCS3
UBE2E3 ENPP5 VPS13B IFIH1 LOXHD1 LOC100128239 DOK5 ARL16 QPRT NPPA CCDC88B WDR25 ZSWIM5 KLHL15 SPDYE2 H4C8 TBCCD1 ARRB1 EDEM2 C3orf52 DHX58 GPRIN3 POLQ TGIF2 FAM193A
ZNF165 MARCKS PPIG FCGRT NDUFS7 MFSD6 ASTN2 CASP7 CDH15 KRT31 SLC7A10 SLC38A12 LOC100288123 LOC100133315 ZG16B LOC388942 FNBP1L RPUSD4 E2F7 AHR MCC SLC12A7 IKBIP RIT1 GHRH
